# (R)-Verapamil (hydrochloride)_SNU-423

Organism: Homo sapiens
Source: Harmonizome dataset Tahoe Therapeutics Tahoe 100M Perturbation Atlas
Set type: drug perturbation
Association: gene-drug perturbation associations by differential expression of gene following drug perturbation
Measurement: gene expression by RNA-seq

(R)-Verapamil (hydrochloride) perturbation in SNU-423 cell line (Tahoe Therapeutics)

Increased expression (100):
IGFBP3, GLIS3, IQCJ-SCHIP1, AKAP12, HDAC9, NDRG1, HMGA2, COL6A3, KCNMA1, AGAP1, MT2A, SEPTIN9, VCAN, LDHA, IMMP2L, ABCA1, TRIO, MAGI2, ZBTB38, HLA-B, RPS4X, GPC6, INTS6, RPS12, FRMD4A,
TPT1, ASPH, STC1, SQSTM1, GBE1, CDH13, ZSWIM6, TMEM132D, SFTPA2, NAV1, ZMIZ1, ITGA3, COL5A1, EGFR, ABL2, NHS, PITPNC1, RPL37A, EFNA5, IER3, LAMC1, GRIN2A, ITGA2, INHBA, BICC1,
SIPA1L1, FBXL7, BPTF, MACF1, MORF4L2, RAD51B, TGFBI, ARHGAP22, DUSP10, EPAS1, HLA-A, SOX9, TBC1D8, PMEPA1, HIVEP2, RPS3, RNF213, EXT1, WWOX, TFPI, TBC1D22A, AFF3, FLNB, NEDD4L, PPFIBP1,
SVIL, CPEB4, EGR1, FMNL2, FTL, CD44, ATXN1, TNS3, RBMS3, TGM2, PRELID2, NFAT5, UBASH3B, MLPH, PALM2AKAP2, IFITM3, GFPT2, DOCK5, ENO2, ZHX2, ANGPTL4, PTPN14, ARID1B, RUNX1, PTH2R

Decreased expression (100):
SOD2 NAMPT FN1 UGCG FTH1 MYH9 HSPA5 ITGB1 PGK1 RTN4 HSP90B1 OGA TOP2A HIF1A ANXA2 CADM1 LOC112694756 ELL2 FNDC3B UBC VIM PHLDB2 ZNF292 GOLGA4 TPM4
ANLN HSP90AB1 RBM39 STAT1 CENPF PABPC1 WTAP SBF2 THBS1 ARL6IP1 NT5C2 LCORL CANX MKI67 POLR2A AHNAK NFKBIZ EEF1G TMSB4X PTMA TAPBP TXNRD1 PJA2 GNAS RB1CC1
KDM3A ACSL4 MATR3 TNIP1 CKAP5 POTEF DEK P4HA2 KIF4A TMEM123 ZFAND3 DIAPH3 PIK3C2A ACTG1 CDCP1 SPAG9 DENND5A UBA6 EEF2 MARCHF6 TSC22D2 SNX9 NPM1 SF3B2 PDIA3
ATP13A3 ERO1A ARFGEF2 KPNB1 P4HB RHOA TMEM41B SMC4 TPX2 VCL RAD21 ARF4 USP9X YWHAZ PTBP3 IFIT3 NPEPPS YBX1 ICAM1 MSN BRWD3 TM9SF3 SERPINE1 OPTN HDLBP
